Alpelisib_Hs 766T
Homo sapiens, Harmonizome dataset Tahoe Therapeutics Tahoe 100M Perturbation Atlas

Alpelisib perturbation in Hs 766T cell line (Tahoe Therapeutics)

Set type: drug perturbation
Association: gene-drug perturbation associations by differential expression of gene following drug perturbation
Measurement: gene expression by RNA-seq

Increased expression (100):
- MYOF (myoferlin)
- PDE4D (phosphodiesterase 4D)
- LMO7 (LIM domain 7)
- CD44 (CD44 molecule (IN blood group))
- APLP2 (amyloid beta precursor like protein 2)
- FOXP1 (forkhead box P1)
- NFATC2 (nuclear factor of activated T cells 2)
- ESYT2 (extended synaptotagmin 2)
- STC1 (stanniocalcin 1)
- CD55 (CD55 molecule (Cromer blood group))
- MBNL2 (muscleblind like splicing regulator 2)
- ITGA6 (integrin subunit alpha 6)
- TGM2 (transglutaminase 2)
- MBNL1 (muscleblind like splicing regulator 1)
- PTK2 (protein tyrosine kinase 2)
- CEMIP (cell migration inducing hyaluronidase 1)
- EXT1 (exostosin glycosyltransferase 1)
- MEF2A (myocyte enhancer factor 2A)
- GAPDH (glyceraldehyde-3-phosphate dehydrogenase)
- ERC2 (ELKS/RAB6-interacting/CAST family member 2)
- B2M (beta-2-microglobulin)
- EMP1 (epithelial membrane protein 1)
- ENO1 (enolase 1)
- LRRFIP1 (LRR binding FLII interacting protein 1)
- ITGA2 (integrin subunit alpha 2)
- ANXA1 (annexin A1)
- CANX (calnexin)
- MACF1 (microtubule actin crosslinking factor 1)
- ANXA2 (annexin A2)
- LDHA (lactate dehydrogenase A)
- RPS8 (ribosomal protein S8)
- RICTOR (RPTOR independent companion of MTOR complex 2)
- KLF5 (KLF transcription factor 5)
- HSP90AB1 (heat shock protein 90 alpha family class B member 1)
- PGK1 (phosphoglycerate kinase 1)
- HNRNPA2B1 (heterogeneous nuclear ribonucleoprotein A2/B1)
- EZR (ezrin)
- RAI14 (retinoic acid induced 14)
- ASPH (aspartate beta-hydroxylase)
- NAMPT (nicotinamide phosphoribosyltransferase)
- AOPEP (aminopeptidase O (putative))
- HSP90AA1 (heat shock protein 90 alpha family class A member 1)
- SLC5A3 (solute carrier family 5 member 3)
- EIF2AK2 (eukaryotic translation initiation factor 2 alpha kinase 2)
- DST (dystonin)
- AKAP13 (A-kinase anchoring protein 13)
- DOK5 (docking protein 5)
- EFNA5 (ephrin A5)
- TXNIP (thioredoxin interacting protein)
- RERE (arginine-glutamic acid dipeptide repeats)
- NAB1 (NGFI-A binding protein 1)
- ATP1B1 (ATPase Na+/K+ transporting subunit beta 1)
- FAM107B (family with sequence similarity 107 member B)
- ANKRD28 (ankyrin repeat domain 28)
- CAV1 (caveolin 1)
- YWHAZ (tyrosine 3-monooxygenase/tryptophan 5-monooxygenase activation protein zeta)
- JMJD1C (jumonji domain containing 1C)
- H1-0 (H1.0 linker histone)
- NHS (NHS actin remodeling regulator)
- SMAD3 (SMAD family member 3)
- PTMA (prothymosin alpha)
- YBX3 (Y-box binding protein 3)
- ARHGAP21 (Rho GTPase activating protein 21)
- SEPTIN9 (septin 9)
- YBX1 (Y-box binding protein 1)
- FNDC3B (fibronectin type III domain containing 3B)
- NFAT5 (nuclear factor of activated T cells 5)
- SIK3 (SIK family kinase 3)
- RPLP0 (ribosomal protein lateral stalk subunit P0)
- KIAA1217 (KIAA1217)
- MYH9 (myosin heavy chain 9)
- ARRDC3 (arrestin domain containing 3)
- PLEC (plectin)
- DSTN (destrin, actin depolymerizing factor)
- KTN1 (kinectin 1)
- BARX2 (BARX homeobox 2)
- SLK (STE20 like kinase)
- HLA-E (major histocompatibility complex, class I, E)
- SFTPA2 (surfactant protein A2)
- TPT1 (tumor protein, translationally-controlled 1)
- CTNNA1 (catenin alpha 1)
- UBE2H (ubiquitin conjugating enzyme E2 H)
- MTSS1 (MTSS I-BAR domain containing 1)
- IFI44L (interferon induced protein 44 like)
- FOXO1 (forkhead box O1)
- TXNRD1 (thioredoxin reductase 1)
- KRT17 (keratin 17)
- STAU1 (staufen double-stranded RNA binding protein 1)
- HDAC9 (histone deacetylase 9)
- APP (amyloid beta precursor protein)
- CMIP (c-Maf inducing protein)
- ERO1A (endoplasmic reticulum oxidoreductase 1 alpha)
- RFX2 (regulatory factor X2)
- TPR (translocated promoter region, nuclear basket protein)
- GPRC5A (G protein-coupled receptor class C group 5 member A)
- SAMD9 (sterile alpha motif domain containing 9)
- STAT1 (signal transducer and activator of transcription 1)
- DNAJA1 (DnaJ heat shock protein family (Hsp40) member A1)
- CAMK1D (calcium/calmodulin dependent protein kinase ID)
- DSCAM (DS cell adhesion molecule)

Decreased expression (100):
- TIMP3 (TIMP metallopeptidase inhibitor 3)
- ABI3BP (ABI family member 3 binding protein)
- SLC35F3 (solute carrier family 35 member F3)
- HSPG2 (heparan sulfate proteoglycan 2)
- ADAMTS6 (ADAM metallopeptidase with thrombospondin type 1 motif 6)
- LAMA5 (laminin subunit alpha 5)
- NDRG1 (N-myc downstream regulated 1)
- ADAMTS16 (ADAM metallopeptidase with thrombospondin type 1 motif 16)
- FUT8 (fucosyltransferase 8)
- PHLDB2 (pleckstrin homology like domain family B member 2)
- DPYD (dihydropyrimidine dehydrogenase)
- EGR1 (early growth response 1)
- LAMC2 (laminin subunit gamma 2)
- CAPRIN2 (caprin family member 2)
- GBP4 (guanylate binding protein 4)
- F3 (coagulation factor III, tissue factor)
- ALCAM (activated leukocyte cell adhesion molecule)
- SLCO1B3-SLCO1B7 (SLCO1B3-SLCO1B7 readthrough)
- THBD (thrombomodulin)
- VCL (vinculin)
- KCNMA1 (potassium calcium-activated channel subfamily M alpha 1)
- MBOAT2 (membrane bound glycerophospholipid O-acyltransferase 2)
- GBP2 (guanylate binding protein 2)
- PIK3C2A (phosphatidylinositol-4-phosphate 3-kinase catalytic subunit type 2 alpha)
- GBE1 (1,4-alpha-glucan branching enzyme 1)
- MICAL2 (microtubule associated monooxygenase, calponin and LIM domain containing 2)
- HERC4 (HECT and RLD domain containing E3 ubiquitin protein ligase 4)
- RBMS3 (RNA binding motif single stranded interacting protein 3)
- FOSL1 (FOS like 1, AP-1 transcription factor subunit)
- NUPR1 (nuclear protein 1, transcriptional regulator)
- SETX (senataxin)
- ACTG1 (actin gamma 1)
- ANO1 (anoctamin 1)
- COL4A5 (collagen type IV alpha 5 chain)
- CLU (clusterin)
- LRRC8A (leucine rich repeat containing 8 VRAC subunit A)
- RGS4 (regulator of G protein signaling 4)
- WNT2B (Wnt family member 2B)
- RNF38 (ring finger protein 38)
- ZRANB2 (zinc finger RANBP2-type containing 2)
- SPRY4 (sprouty RTK signaling antagonist 4)
- HMGA2 (high mobility group AT-hook 2)
- MGLL (monoglyceride lipase)
- SERTAD2 (SERTA domain containing 2)
- MUC5AC (mucin 5AC, oligomeric mucus/gel-forming)
- ATP2B4 (ATPase plasma membrane Ca2+ transporting 4)
- HM13 (histocompatibility minor 13)
- TMEM165 (transmembrane protein 165)
- DNAJC18 (DnaJ heat shock protein family (Hsp40) member C18)
- NANOS3 (nanos C2HC-type zinc finger 3)
- CTSD (cathepsin D)
- GBP1 (guanylate binding protein 1)
- EGFR (epidermal growth factor receptor)
- LUC7L3 (LUC7 like 3 pre-mRNA splicing factor)
- LAMB3 (laminin subunit beta 3)
- ZMIZ2 (zinc finger MIZ-type containing 2)
- MNT (MAX network transcriptional repressor)
- SYNPO (synaptopodin)
- MTAP (methylthioadenosine phosphorylase)
- UBAP2 (ubiquitin associated protein 2)
- C1D (C1D nuclear receptor corepressor)
- AQP3 (aquaporin 3 (Gill blood group))
- FLNA (filamin A)
- PPP1R10 (protein phosphatase 1 regulatory subunit 10)
- PSD3 (pleckstrin and Sec7 domain containing 3)
- TPTEP2-CSNK1E (TPTEP2-CSNK1E readthrough)
- BHLHE40 (basic helix-loop-helix family member e40)
- MT1G (metallothionein 1G)
- TIMP2 (TIMP metallopeptidase inhibitor 2)
- FAM120B (family with sequence similarity 120 member B)
- SBF2 (SET binding factor 2)
- FUBP3 (far upstream element binding protein 3)
- RHOJ (ras homolog family member J)
- FBXO32 (F-box protein 32)
- SLC44A5 (solute carrier family 44 member 5)
- TSHZ2 (teashirt zinc finger homeobox 2)
- NPC1 (NPC intracellular cholesterol transporter 1)
- DHFR (dihydrofolate reductase)
- ESM1 (endothelial cell specific molecule 1)
- SLC45A4 (solute carrier family 45 member 4)
- PLXNA3 (plexin A3)
- NABP1 (nucleic acid binding protein 1)
- MARCHF4 (membrane associated ring-CH-type finger 4)
- UAP1 (UDP-N-acetylglucosamine pyrophosphorylase 1)
- SLCO1B3 (solute carrier organic anion transporter family member 1B3)
- FRMD4A (FERM domain containing 4A)
- SEC16A (SEC16 homolog A, endoplasmic reticulum export factor)
- NUP188 (nucleoporin 188)
- KIAA1328 (KIAA1328)
- MON2 (MON2 regulator of endosome-to-Golgi trafficking)
- DGCR2 (DiGeorge syndrome critical region gene 2)
- NLRP1 (NLR family pyrin domain containing 1)
- ITPR3 (inositol 1,4,5-trisphosphate receptor type 3)
- DUSP5 (dual specificity phosphatase 5)
- FRAS1 (Fraser extracellular matrix complex subunit 1)
- COG6 (component of oligomeric golgi complex 6)
- MT1M (metallothionein 1M)
- COL5A1 (collagen type V alpha 1 chain)
- ZCCHC7 (zinc finger CCHC-type containing 7)
- FSCN1 (fascin actin-bundling protein 1)
